Gene set: CPC002 PC3 24H-am-251-10.0
Species: Homo sapiens
Database: Enrichr library LINCS L1000 Chem Pert
Set type: genes differentially expressed after treatment with a drug or compound
Resource: https://clue.io/

Up-regulated or higher (16):
ADH5 APOE ASB4 ATF1 C6orf62 DIPK2B DNASE1L2 DYRK2 EDNRB ETAA1 HNRNPH3 LILRB3 PDHX SLC5A6 SNCA ZNF451

Down-regulated or lower (10):
ABR, ADAM17, APOC1, CNOT4, DDX5, GDPD5, TUBB6, ZNF93, ZNHIT1, ZRSR2
